# CRCGN013_HEPG2_24H:E20

Organism: Homo sapiens
Source: Harmonizome dataset Carcinogenome Chemical Perturbation Carcinogenicity Signatures
Set type: small molecule perturbation
Association: gene-small molecule perturbation associations by differential expression of gene following small molecule perturbation
Measurement: gene expression by L1000 assay

(e)-n-(4-(2-(3-methyl-6-oxocyclohexa-2,4-dien-1-ylidene)hydrazinyl)phenyl)acetamide 10.77 um perturbation at 24 h in HEPG2 (Carcinogenome)

Increased expression (37):
STIMATE, LCN2, GPATCH8, DCUN1D4, STK10, MLLT11, SKIC2, SMARCD2, NOTCH1, ADGRE5, UGDH, TBP, TXNRD1, PFKL, HEBP1, MCUR1, ABCB6, NFATC4, PSMB8, PWP2, PLSCR3, ZBTB24, PRR7, KLHL9, SQSTM1,
TRIM16, DBR1, RRS1, PSMB10, DACT1, SSBP2, NEIL3, HLA-DRA, SAP25, LPAR2, DTD1, ABHD4

Decreased expression (24):
- GNAS (GNAS complex locus)
- PIK3R4 (phosphoinositide-3-kinase regulatory subunit 4)
- CDC20 (cell division cycle 20)
- CCDC86 (coiled-coil domain containing 86)
- CCNB1 (cyclin B1)
- CCNB2 (cyclin B2)
- PEG10 (paternally expressed 10)
- DUSP6 (dual specificity phosphatase 6)
- HSD17B11 (hydroxysteroid 17-beta dehydrogenase 11)
- CNDP2 (carnosine dipeptidase 2)
- TLCD3A (TLC domain containing 3A)
- ARID5B (AT-rich interaction domain 5B)
- HERPUD1 (homocysteine inducible ER protein with ubiquitin like domain 1)
- SUPV3L1 (Suv3 like RNA helicase)
- EGF (epidermal growth factor)
- EIF5 (eukaryotic translation initiation factor 5)
- DERA (deoxyribose-phosphate aldolase)
- OXA1L (OXA1L mitochondrial inner membrane insertase)
- TES (testin LIM domain protein)
- PRPF4 (pre-mRNA splicing tri-snRNP complex factor PRPF4)
- NRIP1 (nuclear receptor interacting protein 1)
- CNIH3 (cornichon family AMPA receptor auxiliary protein 3)
- GOLT1B (golgi transport 1B)
- CACNG3 (calcium voltage-gated channel auxiliary subunit gamma 3)
